# CRCGN017_MCF10A.WT.HP_24H:O14

Organism: Homo sapiens
Source: Harmonizome dataset Carcinogenome Chemical Perturbation Carcinogenicity Signatures
Set type: small molecule perturbation
Association: gene-small molecule perturbation associations by differential expression of gene following small molecule perturbation
Measurement: gene expression by L1000 assay

quinoline 33.72 um perturbation at 24 h in MCF10A.WT.HP (Carcinogenome)

Increased expression (791):
MAMLD1, TMEM109, C2CD2, TCEA2, COMP, CXCL2, CEBPA, PTGS2, RELB, SOX2, CCP110, NUDT11, EPHA4, CDKN1B, H2AJ, ADRB2, PARM1, HBB, NELL1, GUCY1B1, GSPT2, HAT1, KRABD4, UBR7, PEX11A,
THAP10, NUDT19, MMP23B, ZNF532, SACM1L, TCEAL1, COL11A1, RFPL2, TPSAB1, KLK2, SCTR, BCAM, IFNB1, SCGB1A1, SMURF2, PLD3, CREB5, ADAT1, EPHB2, MAP9, HLA-DRA, RFPL3, CXCL3, ZNF280B, HGSNAT,
CPA4, FBXO34, GHR, SPAG16, EPHX3, RANBP17, ZNHIT6, TAF2, RSAD2, ZNF606, CMAS, CDK19, LTK, PRKAR2B, RAPGEFL1, KIF3A, AOC2, TLR5, PSMA2, PDGFRL, TMEM50A, PIGN, GFOD1, CHIT1, TAF5L,
CDK20, HTR6, CRISPLD2, LYRM1, FECH, TNFAIP6, MAD2L1, FIS1, CRYM, PDE6B, USP27X, LIPT1, SMNDC1, MROH7, CRNKL1, LRRC17, SSPN, USP6NL, GET1, DPY19L4, AIRIM, HOXD1, MEPE, DTX4, RRH,
TDRD12, HHAT, OPN1MW3, VPS41, SLC24A4, PELI2, ZBED8, NAA16, MMP2, PRSS23, MFF, UPK3B, QTRT2, IGFBP3, ACE2, NSUN3, YPEL1, COL14A1, KRT38, TMEM106B, MKRN3, ADGRF1, SSBP2, YARS2, HEMK2,
FARP2, AGL, RBPJL, BIRC3, GGTLC1, ISLR, PPP1R3D, RGSL1, SLC34A2, GFPT2, TCEAL9, TRIM11, SLC24A3, AP3M2, PCCA, CTSO, MS4A5, HERC6, EMSY, ABCC4, RAB27B, HABP4, TBX4, TRIM52, KERA,
SMIM41, OLFM4, ADGRF5, FCHO1, TFDP2, VCAM1, RNF170, NKX6-1, MAGEA8, TESMIN, ELF2, NPHS1, SMIM29, NGFR, MYBL1, CLCC1, PCDHGA8, PKIA, NFKBIE, TMSB15C, IL6, ADAM9, GRIA3, GABRB2, ODF1,
CCT6B, GARRE1, OBP2B, PECR, SLC1A6, ZNF562, RLN2, DCAF13, ANXA7, TDP2, GCC2, PAQR3, FBXO3, RDH14, SLC35A1, STK38L, PCDHB11, HTR1E, ACTL6A, SMC5, ZNF222, EMC10, KCNAB1, GPR183, HTR1B,
LGI2, ZBTB7C, COL1A2, CCDC28A, EYA1, LPGAT1, ODR4, MCM9, IRF2BP1, BBS1, RGS9BP, JCHAIN, SPIN2B, KLHL20, TRIM13, GPR19, MORC3, PRKACG, RAB33A, CNNM4, HUNK, CCNA1, ZNF813, SLITRK2, TRIM45,
DNAJC24, NOSIP, ISYNA1, SLC9A2, CROT, SUSD4, ACADSB, KANSL1, PMFBP1, ANGEL2, C2CD3, NOTCH2NLB, ZNF197, IRAK4, SSX3, PRR14L, AKT3, COL8A2, ACSL6, EFCC1, SLC27A6, IL36A, OR5I1, CHRNE, HHIPL2,
FCER1G, TGFB3, SHOX, LRRC49, CAMK1G, N4BP2L1, NANOS3, C5, FLCN, PLA2G7, ZNF235, ST3GAL1, TDRKH, SLC30A9, HIGD1B, TVP23B, NRIP2, IRF9, ZPBP, SFTPB, EGFL6, OPRK1, SECISBP2, CDADC1, TIMM17B,
ZNF45, MAPK10, MAP1LC3C, SMIM7, CDC42BPA, CFAP69, ARMCX5, CRYGA, IFIT1, PHF8, OGN, FIG4, COL13A1, CACNG1, RHCE, LDOC1, CMKLR1, REV1, ATP11B, CITED1, DNAJB14, POU6F1, GPR63, CST8, SPIB,
ZNF85, NECAB2, NMT2, LIN7B, ENOPH1, SLCO3A1, RAD51AP1, ZNF613, ITGAX, FRMD1, LMAN1L, RORB, RHAG, EDAR, ANKRA2, SLC4A8, GALNT8, ZNF223, TESK2, AMELY, TMEM176A, GTF2B, PDGFC, TNMD, DAGLA,
LDHC, UBXN2B, HS3ST3A1, ITGA8, CHRND, SEMG2, TSPYL5, CHN1, TMOD1, CYP4B1, PENK, SLC15A3, APBA3, WWC3, CD4, IL21, TAF5, VEGFD, ZCCHC2, NLRP2, INSL3, CA7, ZNF250, EPB42, MAB21L4,
ALAS2, APBB2, IFIT2, ZNF639, ALG11, TBC1D31, PRND, SPRY1, B4GALNT1, TTLL7, ERGIC2, NKAPD1, RIT2, PIKFYVE, ZNF350, GSTM2, KCNIP2, TRAPPC13, IGSF1, ZNF506, ZNF257, MYL5, INHA, HSD17B3, MTMR10,
JADE3, SERTAD3, PIBF1, CAPN9, HAUS3, TSNAX, KCNC3, APOBR, ZNF154, SLC6A5, PDE9A, IFT57, TREM2, ZSCAN16, MTM1, CDH11, GABRA4, MUC4, GRIN2B, ARHGEF17, ODAD2, RCVRN, OR10H1, MX1, ADAM30,
CETN1, NPPA, LTC4S, LY86, COL5A2, BEAN1, S100A5, NEO1, LYRM9, TRIM58, ZNF493, KCNJ12, COXFA4, CD300C, DHX40, SIDT1, CAPZA2, TTC33, CEP15, WRNIP1, ZNF573, OR3A3, SYT12, CRYZL1, LSM5,
NR3C2, TRAPPC11, GPALPP1, CCDC30, ETNK1, MN1, NUAK1, FRZB, MAGEH1, GSTCD, KCNJ8, ZIC4, HOXD9, GNE, APOC1, ADGRL2, ZNF8, HSPA1L, ROBO1, TSTD2, AMMECR1, CD22, CRB1, PHAF1, ZSCAN18,
VASH2, RAPGEF6, PPM1B, PLAAT2, C1D, KLHL2, ELOVL6, ALOX15B, PDGFRB, ICAM2, STIL, NIPSNAP3B, GRK3, AADAC, ACSBG2, KRTAP5-3, ADIRF, TULP2, RNF146, ZNF500, PARP11, POLD3, RNASE12, ZNF589, DCSTAMP,
NFE2L3, MYH3, FAABTP, DMBT1, KATNA1, EFR3B, ADPRH, MIMS2, BAHD1, UNC50, DDX60, ANKRD6, KRT37, GABRR2, OLFML2B, ZNF75D, KCNJ2, PAGE4, MYNN, OLFML1, SYNDIG1, FN3K, TAS2R4, AHSP, COL9A1,
LY6G6F-LY6G6D, RHOT1, OCM2, TMEM100, NACA2, GATA1, VSX1, ADH5, TNFSF12, NID2, C2CD2L, ZNF510, TRAF6, TBX6, RECK, C2CD5, COQ10B, CNKSR2, PITX3, CD38, RHBDF1, LMO4, TNP1, CCDC47, TYROBP,
CIDEA, PXDNL, GMPR, PDE11A, COPS4, CACNB4, LAMA5, CHRDL1, GABRQ, SFTPC, ZCCHC10, CNTN2, MEGF6, UVRAG, SNAP91, NME5, TAL1, ZNF175, CLN8, FXYD7, MRE11, SHPK, PLSCR1, SPATA31A3, DAPP1,
PTAFR, ZNF124, GINS1, IL12A, CHRNA1, CCL4, GLI1, CERK, NR0B1, TCF7L1, TNFRSF9, RECQL, CTRL, FILIP1L, SOD3, ASPN, CYP17A1, RBM48, NFKB2, STEEP1, SEMG1, ZNF492, GPR22, NUP54, PBX1,
KLF1, UPK1A, GUCY1A2, STEAP1, ABI3BP, THNSL1, TMEM38B, SFTPD, FMR1, TMEM248, CSPP1, MLF1, DPT, TMBIM4, FSCN3, BEST2, KCNJ4, KIF25, TCEANC2, PDHA2, PLGRKT, PFKFB2, THSD4, DMRT1, IL11,
DDX4, CYP26A1, PIGQ, DGKH, EFR3A, APOE, ZNF135, RAPGEF5, HIRA, KRT13, ANKRD49, ZC2HC1A, MMAB, IGF2, TAS2R13, L2HGDH, PRCP, RINT1, RLN1, CD177, STYK1, FGR, FOXN1, RYR2, RGS16,
GJA4, CCR9, HPGDS, UBE2W, KCTD13, DND1, DECR1, MSLN, PRAMEF26, SPON2, CEPT1, SCN9A, DCK, ZNF548, ENC1, TCP11, MYF6, DERA, LAP3, KISS1, BACE1, ECT2, TMEM127, LIFR, TIPRL,
ANKMY1, MEOX1, IFI6, OMD, RSRC1, SERPINI2, CCDC57, TAS2R8, MYO3A, CDH10, ACRV1, PRDM5, GLI2, GDF3, TMEM35A, ZNF442, NDUFAF5, XPNPEP3, CCN5, C4BPA, PCDH17, SPANXA1, CUL5, UNC13A, SETD4,
KEL, PLCB4, PCMTD2, KLKB1, HPCAL4, OR2H2, FAM246A, DYRK4, COL21A1, BTK, SPTA1, MYOZ1, NMBR, SPAM1, ZNF260, RASL11B, PLS1, ERMAP, GNG10, COL16A1, CYRIB, IFNA6, JRKL, JAK2, UXS1,
TAS2R3, UBE2V2, TM2D1, PRKCE, CEP97, MS4A12, IQSEC2, TMEM254, CD69, USPL1, CEBPD, MEF2C, RSBN1, GP5, IFI27, SCNN1D, SERPINB7, ACP3, ERI2, CEND1, ZNF571, GJA5, GRM6, MSI1, TRIM24,
ITGA7, ACVRL1, ITGAM, GYPB, CALCOCO1, NEMF, HRK, GNAT2, DPM1, IFT74, CCL14, SYNGR4, EDNRA, CDC23, ALPK1, AFF3, MYOM2, SCT, CPLX3, LINC02762, SLC9A5, TBL2, TSKS, ECM2, MTMR1,
SULF1, NME8, KCNMB3, ZNF304, TBPL1, KCNA4, KIFAP3, KLHL3, KCNA5, FGF16, FOXP3, ZNF26, SLC9A8, SCN4A, NOVA2, YIPF4, FGF22, CAB39L, RAB28, GALR3, PAK1IP1, GABRA3, GPR32, CEACAM7, CNMD,
MTHFD2L, CNN3, SOX13, ZNF112, ZNF367, PPP3R1, PLAUR, TAF11, SLC52A1, CENPU, SUV39H1, CILK1, LIMS1, SCYL3, ADH7, CDKN2AIP

Decreased expression (388):
PLK1, KRT14, AKT1, SEC61A1, PLOD3, MRPS2, RPS6KA1, CCT5, PGAM4, UQCR10, TUBA4A, STUB1, ARFIP2, TKT, HSD17B10, PUF60, OXA1L, MT2A, CDC25B, PFN1, ANXA2, ETFB, PSMD2, CSK, ABCF3,
MRPS16, SDHB, LOC112694756, GFUS, CDK4, HSPB1, DDIT4, BLCAP, EXOSC4, MRPL12, ILK, NFKBIA, POLR2I, TUFM, HSPD1, VAT1, NT5DC2, MTA1, PYGL, PRMT5, SLC7A5, TLCD3A, TUBB4B, LDHA, FPGS,
BCKDK, PIP4K2B, PAFAH1B3, TES, ARPP19, CALR, NUDC, SPAG7, DDB2, ATP5F1B, C1QBP, MICALL1, PTDSS2, HRAS, TFDP1, AURKB, CDPF1, MGAT4B, CCT7, CARMIL1, GCN1, NPLOC4, LASP1, SCAP, KIF2C,
SHC1, EIF4G1, RNF220, PPP4C, CDCA4, TMED1, VCP, AP2M1, UQCRC1, CCT3, TUBB6, PIEZO1, RIC8A, ARMC6, GPS1, EIF3B, DYNC1H1, TWF2, P4HB, PAGR1, DUS1L, MZT2A, TMEM214, AATF, CLTB,
UBE2A, INTS3, HGS, SIRT7, SMARCB1, AMDHD2, HARS1, CS, STX10, ADGRE5, MVP, KAT2A, BSG, EVL, PTBP1, DEF6, MMS19, LAGE3, SRMS, NISCH, RPL8, NOP16, RPS6KB2, POLDIP2, COG4,
GADD45GIP1, MAGI1, CD81, ASF1B, TMED10, NOLC1, PLIN3, HNRNPAB, RAB25, SF3B4, ARL6IP4, TNIP1, ARPC5L, MAPK3, MYBL2, ATF4, TRIM28, TGFBR2, FLNA, PARP1, MZT2B, NIPSNAP1, ACY1, KLC1, ACOD1,
BOP1, MLEC, XPO6, ARHGDIA, ERO1A, FAAP100, SCARB1, PRPSAP1, TBC1D16, ENO1, CASC3, CD320, VPS37B, ABT1, GRINA, MOGAT1, NR2F6, TUBB2A, SNRPA, MYBBP1A, GMDS, GMPPB, CARHSP1, OAZ1, EIF4H,
MYDGF, TRPC4AP, IMP4, TSR3, GYS1, ALDOC, DHX30, COL17A1, TRAPPC3, PSME2, KARS1, NHP2, TMED3, RBM42, SAE1, APEH, CTDNEP1, SRSF9, CCNI, HADHA, PCBD1, HSP90AB1, ACTN1, GMPPA, USP8,
KIF22, PEBP1, CARM1, ARHGEF5, MT1X, SLC52A2, PRKCD, MSN, SSR2, CENPX, WDR6, EIF3CL, DNAJC5, PLOD1, DCTD, PSMB5, TMSB10, PNKP, PPM1G, NAP1L4, NELFB, PMPCA, UQCRFS1, SLC38A10, PSMD6,
RANGAP1, UNC13D, TMOD3, MRPS18B, FABP5, ZW10, CNBP, EFNA3, ANO10, QARS1, FOSL1, TBC1D10B, DNAJC15, RNF126, CDK2, MAPKAPK3, CERS2, CLUH, SZRD1, TIMM10B, SRRD, KDELR1, PSMD9, SNX17, SMTN,
ZYX, CLK3, EIF4B, YWHAE, MRPL23, EIF4EBP1, IFRD2, AGPAT2, DEAF1, HSPA8, HNRNPF, ERCC2, THAP11, AFG3L2, CNN2, STXBP2, CLPX, RALB, RAN, BIRC5, CBX4, CDT1, REXO4, MRPS7, MAP2K2,
ERAL1, PRDX1, UBC, HELZ, MSRB1, PPRC1, DDX54, LTBR, SORBS3, ANKLE2, SREBF1, GPAA1, DIAPH1, CYBC1, XPNPEP1, CARS2, TRIM27, IFITM3, RBM10, POLR2L, POLR2E, CHURC1-FNTB, MRPL3, IMPDH2, MKI67,
PABPC1, SLC17A9, USF2, SCRIB, CBR1, SIGIRR, BAALC, PRRC2A, IER3, EIF5, SEC13, SSR1, JPT1, RPS9, EIF3I, CLTA, PPP6R1, CHL1, NAA10, NME2, PPP1CA, FARSA, SLC27A2, SERPINB1, P2RX4,
GNL3, SAC3D1, KBTBD11, ATP6V0B, FOXK2, PLCB3, SERBP1, ANAPC5, MCL1, CDA, TMED9, PPP1R26, LRP10, OSBPL10, EXOC5, SRSF2, NRIP1, MAP7D1, POTEF, SLC39A4, MAZ, UBB, PSMD3, COX5A, FAM50A,
HP1BP3, GTPBP6, EEF2, HACD1, SMPD4, PA2G4, CDCA3, KIF1B, JADE2, FLOT2, NSMF, F2RL1, QPRT, AK4, DGAT1, EIF2B4, TSSC4, CBR3, ATP6V0C, MAPK6, MRPL30, TARS1, AGMAT, TPM4, WASHC4,
TBC1D9B, ATP5F1A, HNRNPM, PCBP1, CCT4, PPP1R14B, SDHAF1, DVL1, F8A2, UBE2S, ATP5F1D, TTPAL, EHBP1
